Set: BRD-K25989885
Species: Homo sapiens
Database: Harmonizome dataset LINCS L1000 CMAP Chemical Perturbation Consensus Signatures
Set type: small molecule perturbation
Association: gene-small molecule associations by differential expression of gene following small molecule perturbation
Measurement: gene expression by L1000 assay

Increased expression (5):
- ENOPH1 (enolase-phosphatase 1)
- WFDC8 (WAP four-disulfide core domain 8)
- SCN2B (sodium voltage-gated channel beta subunit 2)
- MIIP (migration and invasion inhibitory protein)
- DIPK1A (divergent protein kinase domain 1A)

Decreased expression (7):
- IKZF1 (IKAROS family zinc finger 1)
- ZNF273 (zinc finger protein 273)
- NCKAP1L (NCK associated protein 1 like)
- PRPF4 (pre-mRNA splicing tri-snRNP complex factor PRPF4)
- MTSS1 (MTSS I-BAR domain containing 1)
- TRPC2 (transient receptor potential cation channel subfamily C member 2 (pseudogene))
- DZIP3 (DAZ interacting zinc finger protein 3)
